Organism: Homo sapiens
Source: Harmonizome dataset LINCS L1000 CMAP Signatures of Differentially Expressed Genes for Small Molecules
Set type: small molecule perturbation
Association: gene-small molecule associations by differential expression of gene following small molecule perturbation
Measurement: gene expression by L1000 assay

Increased expression (65):
SLC38A1 LDLR DCN TRAPPC6A GPX3 C1RL BEX4 PDGFRA AREG PTGIS IRS2 NOP53 SERPINF1 JAG1 LXN CD163 LY6E SAT1 CDC42BPA KCNMA1 MTSS1 PLD3 PRKCQ PLCB1 FOXO4
H2BC5 NT5E LGALS3 P4HTM RBP1 CST3 SELENOP THBS1 EIF4B NPTX2 VNN1 DDX3Y PROM1 ENC1 SULF1 THBS2 GLUL 1060P11.3 CHN2 IFITM1 FCGRT GDPD5 BCL11A SYNGR3 IGBP1
AOX1 LGALS2 CD14 GRN ARID5B VCAN GSE1 SH3BGRL ANKRD36B SOX4 CAMLG CTSK COCH ANXA4 ZNF277

Decreased expression (97):
AK4 ASF1B ATAD2 ATF5 ATP1B1 BNIP3 BRCA1 CA2 CCNE2 CDC25A CDC45 CDC6 CDK2 CENPU CSRP2 CXCL8 DCK DDIT4 DHFR DNAJC9 DTL EGLN3 EXO1 FANCI FEN1
GARRE1 GATM GBP1 GINS1 GINS2 GINS3 GINS4 GOLM1 GPI HELLS KRT7 LIG1 LRIG1 MATN2 MCM10 MCM2 MCM3 MCM4 MCM5 MELK MLLT11 MRPL12 MYBL1 MYBL2 MYCBP
NCAPG NCAPG2 NEFH NEMP1 NET1 NRN1 PBK PCLAF PLOD2 POLA2 POLE2 PRC1 PSMC3IP RAD51 RAD51AP1 RAD51C RFC2 RFC3 RFC4 RNASEH2A RRM1 RRM2 SCGB1D2 SCGB2A2 SDC1
SHCBP1 SLC16A3 SLC2A1 SLPI SNAP25 SNRNP25 SPDL1 SPP1 SRGN TACSTD2 TFRC TIMELESS TK1 TMEM255A TUBA4A TUBB3 TUBB4B TUBG1 TYMS VEGFA ZDHHC6 ZWINT

Gene list: BRD-K52911425_GDC-0941_HS578T_24_h_1.11_um
